Organism: Homo sapiens
Source: Enrichr library LINCS L1000 Chem Pert Consensus Sigs
Set type: genes differentially expressed after treatment with a drug or compound
Resource: https://maayanlab.cloud/sigcom-lincs/#/Download

Up-regulated or higher (247):
ABCA8, ABCC3, ACKR1, ACTB, ACTG2, ADA, ADAM10, ADGRG2, ADIPOQ, AHR, AKR1B10, AKR1C1, AKR1C2, AKR1C3, ALDH1A3, ALDH3A1, ALG8, ANGPT1, ANKMY2, ANXA1, ANXA10, AOC1, AOC3, APMAP, ATRAID,
AZGP1, BEX1, BIRC3, C1GALT1, CALB2, CANT1, CASP3, CBX3, CCDC86, CCK, CCL19, CCL20, CD2, CD38, CD3D, CD52, CD58, CD69, CD96, CDC20, CEACAM6, CFD, CGA, CHI3L2, CHPT1,
CHRDL1, CITED1, CKLF, CKS2, CLEC10A, CLIC3, COA3, COL1A2, COTL1, COXFA4, CRCT1, CRTAM, CRYBG1, CST7, CSTA, CTNND1, CTSZ, CX3CL1, CX3CR1, CXCL13, CYP26B1, DAD1, DDX3Y, DERA, DHRS2,
DHRS3, DKK1, DNTT, DPYSL2, DSP, DYNLL1, DYNLRB1, EFHD1, EGR1, EIF1AY, EMC6, EN1, ENC1, FADD, FAIM, FASTKD3, FBXO11, FERMT2, FGFBP1, FLG, FST, G0S2, GATA6, GINS1, GLDC,
GLO1, GPR171, GPX2, GPX3, GTPBP8, GZMB, HACD1, HAS2, HMGCS1, HOPX, HPGD, HPGDS, HSPB8, IGFBP6, IKZF1, IL2RG, IL7R, ITM2A, KDM5D, KRT1, KRT14, KRT16, KRT17, KRT19, KRT23,
KRT5, KRT6A, LCK, LCN2, LGALS3BP, LPAR6, LPL, LSM5, LTF, LYPD3, MAP3K8, MED7, MMD, MMP7, MRPS16, MTRR, MXRA7, MYL12B, NDC80, NDUFA8, NDUFAF4, NEFH, NELL2, NKX3-1, NPR3,
NRIP3, OLR1, OSTM1, P2RX5, PAGE4, PAIP1, PAK1, PCMT1, PCOLCE2, PDE3B, PERP, PHF11, PI3, PIGP, PIN1, PKP1, PLA2G2A, PLAAT3, PLAAT4, PLBD1, PLIN1, PLK1, PLOD2, POSTN, PPARG,
PPL, PPP1R1A, PPP2R5E, PRDX4, PRF1, PSCA, PSMB3, PSMB8, PSMB9, PSRC1, PTGER4, PTGES, PTGIS, PTHLH, PTPRCAP, RAB14, RARRES2, RBP1, RBP4, RHOH, RND3, RNF167, RPA3, RPS4Y1, S100A10,
S100A7, S100A8, S100A9, S100B, S100P, SCAND1, SCGB2A2, SCRG1, SELE, SERPINE2, SERPINF1, SFN, SH2D1A, SHB, SLC2A10, SLC38A1, SLPI, SNRPG, SNX10, SOX10, SPIN1, SPINK5, SPRR1B, SPRR2B, SRC,
SRSF5, STK26, SYNM, TAX1BP3, TFAM, TFF2, THYN1, TIMM10, TIMP4, TNFAIP6, TNFRSF11B, TOR1A, TPSAB1, TPSB2, TRIM29, TSPAN13, TUBB6, UBE2S, UPP1, VPS72, XCL1, YEATS4

Down-regulated or lower (245):
COPS7A, GTPBP1, ZFHX4, MAP4K4, ZBTB18, DOCK1, HMOX1, FGFR2, PLN, PAQR6, IRS2, MAN2A1, MAPK13, STXBP2, ALDH6A1, RASSF2, MGLL, PRUNE2, ALAD, RAB5B, ARHGAP26, MT1G, CDKN1A, LRIG1, TLR4,
RGCC, LDOC1, EMX2, KDM6A, ARMCX3, CXCL12, SUCLG2, RERE, CTBP2, CST1, HMG20B, RAB4A, MAF, MECOM, PLXNC1, EDRF1, PALLD, MCOLN1, MID1IP1, COL4A5, BAZ2B, PELI1, MLXIP, PAIP2B, KCNN3,
PPP2R3A, GPC4, GAS6, NR3C2, RGS5, FXYD6, NCOR2, TEX2, SIRPA, GSTA1, PHACTR4, EIF4B, FOXG1, ASNS, QDPR, GPR137B, CDC42EP3, CNOT4, MYLIP, JCHAIN, CHGB, PPP1R15A, GBE1, MAPKAPK2, TMT1A,
CLASRP, MAFB, TCEAL9, FHL2, TOB1, RRAGD, PPP3CA, PFKM, ITGA3, HBB, SIK1, GNAS, SLC9A6, ESR1, KCNN2, GNA11, PRKACB, FBP1, NPL, TCIM, PRPF4, DCAF10, ALDOB, MTUS1, IFITM3,
EDN3, MSLN, MUC16, GRAMD2B, FOXN3, CORO1C, RAI14, RREB1, CAST, SLC30A1, SHC1, FAM117A, KCNJ2, ZNF106, CDC25B, AZU1, MKNK2, ARNT2, ARHGAP29, DYSF, HERC1, FOLR1, DNMBP, SH3BGRL, EPHX1,
L1CAM, CALD1, SYT1, MAB21L2, RRP12, SNCAIP, NECAP1, ASPN, ZNF652, MEIS1, DNAJC12, OAT, GDF15, FABP6, GREM1, PLCB1, SELENOP, ATP2A2, DOCK9, CYP4B1, TPP1, BASP1, MICAL2, MYO1D, LXN,
DST, MBOAT7, ATP2B2, RAMP1, NCAM1, DMXL2, ENO2, THEMIS2, PF4, GREB1, AHNAK, TNFSF10, NLRP2, AFF1, FOSL2, AGTR1, NRGN, NUAK1, P4HTM, MXI1, PDK4, ASRGL1, TFF3, SCGB2A1, ID1,
ELANE, ALDH1A1, ACAT2, APBB2, SFRP1, PLAT, PPOX, CALCRL, PRR15L, GRIA2, PLEK, THBS3, DDIT4, MED13L, CYP2J2, SMC1A, DDX42, SEL1L3, ARPP19, SEC14L1, ZBTB16, CPSF1, WDR91, CYBRD1, RBM47,
SLC31A2, PDGFRL, KLHL24, NBL1, HECA, FRY, EEF1D, TGM2, CD40, PER1, HNRNPA1, CLCN6, AQP3, IMPDH2, GULP1, SRGN, SLC7A1, LIMCH1, WDR37, WIPI1, PAN2, ECPAS, CLIC5, CA2, HERPUD1,
FIS1, SPG11, STUB1, SOBP, NOAZFP, RRP8, SETD5, DPP8, KLHL2, PABPC4, ENO3, EDNRA, NUDT4, SLC7A8, LRRC17, HSPA4, CD55, REG1B, GRB7, NR2F2

Gene set: Nitrocaramiphen
